# Dimethyl fumarate_SW 1271

Organism: Homo sapiens
Source: Harmonizome dataset Tahoe Therapeutics Tahoe 100M Perturbation Atlas
Set type: drug perturbation
Association: gene-drug perturbation associations by differential expression of gene following drug perturbation
Measurement: gene expression by RNA-seq

Dimethyl fumarate perturbation in SW 1271 cell line (Tahoe Therapeutics)

Increased expression (100):
UACA, PALM2AKAP2, MYH9, NAV2, OSMR, DSCAM, MACF1, FNDC3B, ERC1, DST, TBC1D5, ZNF292, FMNL2, ATP13A3, THSD4, ANKRD12, ITGB1, ITPR2, HSPA8, DGKD, DERA, MCL1, PRKCA, ENO1, SMAD3,
AKAP13, AGAP1, EEF2, CD44, DYNC1H1, TOP2A, CEP250, FLNB, MBNL1, MSN, TAS2R14, ASPH, ABL1, IMMP2L, TRIO, PTK2, SDC4, PYGL, ANKRD11, RNF213, MRE11, RAD51B, PPP6R3, HJURP, SMYD3,
PITPNC1, NUFIP2, PICALM, TANC2, ADAM10, SS18, UBR4, DLGAP4, ANKRD28, ITCH, PRPF8, PHLDB2, UBR5, TPX2, ARHGEF28, PRRC2A, FLNA, LDHA, BHLHE40, WNK1, ANGPTL4, SEPTIN2, IGF2BP3, ELL2, ASPM,
TGFBR2, ERCC6L2, ADNP, CDCP1, NXN, NIBAN2, NAMPT, SIPA1L3, MYCBP2, XRCC5, MYO9B, KIAA1328, NBAS, ERRFI1, KANSL1, LRRFIP1, BMPR2, DNAJB6, ASAP1, ABI2, VPS13A, PRKCE, PDE8A, TNRC18, TBC1D8

Decreased expression (100):
- RPLP1 (ribosomal protein lateral stalk subunit P1)
- TPT1 (tumor protein, translationally-controlled 1)
- MT2A (metallothionein 2A)
- TMSB10 (thymosin beta 10)
- VIM (vimentin)
- TAF1D (TATA-box binding protein associated factor, RNA polymerase I subunit D)
- PNRC1 (proline rich nuclear receptor coactivator 1)
- RPL35A (ribosomal protein L35a)
- GAPDH (glyceraldehyde-3-phosphate dehydrogenase)
- DEK (DEK proto-oncogene)
- RPS8 (ribosomal protein S8)
- IER3 (immediate early response 3)
- RPS19 (ribosomal protein S19)
- LGALS1 (galectin 1)
- FTL (ferritin light chain)
- NUCKS1 (nuclear casein kinase and cyclin dependent kinase substrate 1)
- MARCKS (myristoylated alanine rich protein kinase C substrate)
- ERO1A (endoplasmic reticulum oxidoreductase 1 alpha)
- RPL32 (ribosomal protein L32)
- IFIT2 (interferon induced protein with tetratricopeptide repeats 2)
- RPS25 (ribosomal protein S25)
- NPM1 (nucleophosmin 1)
- HSPA5 (heat shock protein family A (Hsp70) member 5)
- CALM2 (calmodulin 2)
- RPL27A (ribosomal protein L27a)
- S100A9 (S100 calcium binding protein A9)
- YWHAB (tyrosine 3-monooxygenase/tryptophan 5-monooxygenase activation protein beta)
- RACK1 (receptor for activated C kinase 1)
- TPI1 (triosephosphate isomerase 1)
- HMGA2 (high mobility group AT-hook 2)
- RPS24 (ribosomal protein S24)
- HSP90B1 (heat shock protein 90 beta family member 1)
- RPS3 (ribosomal protein S3)
- SERPINE2 (serpin family E member 2)
- B2M (beta-2-microglobulin)
- PHIP (PHIP subunit of CUL4-Ring ligase complex)
- WBP11 (WW domain binding protein 11)
- BMERB1 (bMERB domain containing 1)
- RPL12 (ribosomal protein L12)
- IFIT3 (interferon induced protein with tetratricopeptide repeats 3)
- RPS23 (ribosomal protein S23)
- RPL38 (ribosomal protein L38)
- PURA (purine rich element binding protein A)
- EIF5B (eukaryotic translation initiation factor 5B)
- PTMA (prothymosin alpha)
- TAOK1 (TAO kinase 1)
- OGA (O-GlcNAcase)
- POTEF (POTE ankyrin domain family member F)
- NME2 (NME/NM23 nucleoside diphosphate kinase 2)
- CLINT1 (clathrin interactor 1)
- PSMA7 (proteasome 20S subunit alpha 7)
- RPS11 (ribosomal protein S11)
- RPS13 (ribosomal protein S13)
- ATP5F1E (ATP synthase F1 subunit epsilon)
- AKAP10 (A-kinase anchoring protein 10)
- RPL23 (ribosomal protein L23)
- RSRP1 (arginine and serine rich protein 1)
- RBPJ (recombination signal binding protein for immunoglobulin kappa J region)
- RPL36AL (ribosomal protein L36a like)
- S100A6 (S100 calcium binding protein A6)
- PGGT1B (protein geranylgeranyltransferase type I subunit beta)
- BTG1 (BTG anti-proliferation factor 1)
- ATG12 (autophagy related 12)
- BIRC3 (baculoviral IAP repeat containing 3)
- ATAD1 (ATPase family AAA domain containing 1)
- KLF6 (KLF transcription factor 6)
- IFIH1 (interferon induced with helicase C domain 1)
- PIAS2 (protein inhibitor of activated STAT 2)
- RSRC2 (arginine and serine rich coiled-coil 2)
- KLHL24 (kelch like family member 24)
- FAM3C (FAM3 metabolism regulating signaling molecule C)
- H3-3B (H3.3 histone B)
- DNAJC1 (DnaJ heat shock protein family (Hsp40) member C1)
- HLA-C (major histocompatibility complex, class I, C)
- SLC4A7 (solute carrier family 4 member 7)
- LOC102724023 (glutamine amidotransferase class 1 domain containing 3B)
- SRSF11 (serine and arginine rich splicing factor 11)
- PRRC1 (proline rich coiled-coil 1)
- CD55 (CD55 molecule (Cromer blood group))
- RPL6 (ribosomal protein L6)
- RPS6 (ribosomal protein S6)
- LMAN1 (lectin, mannose binding 1)
- SMARCE1 (SWI/SNF related BAF chromatin remodeling complex subunit E1)
- MEF2A (myocyte enhancer factor 2A)
- TUBA1B (tubulin alpha 1b)
- G3BP1 (G3BP stress granule assembly factor 1)
- RPS17 (ribosomal protein S17)
- RPL19 (ribosomal protein L19)
- ISG15 (ISG15 ubiquitin like modifier)
- PABPC1 (poly(A) binding protein cytoplasmic 1)
- RPL18 (ribosomal protein L18)
- ZC3H13 (zinc finger CCCH-type containing 13)
- JUND (JunD proto-oncogene, AP-1 transcription factor subunit)
- UBC (ubiquitin C)
- RPL8 (ribosomal protein L8)
- IFT20 (intraflagellar transport 20)
- RPL31 (ribosomal protein L31)
- NFE2L2 (NFE2 like bZIP transcription factor 2)
- GOLT1B (golgi transport 1B)
- UGCG (UDP-glucose ceramide glucosyltransferase)
